Gene list: BRD-K33272502_DG-041_HCT116_6.0_h_40.0_um
Species: Homo sapiens
Database: Harmonizome dataset LINCS L1000 CMAP Signatures of Differentially Expressed Genes for Small Molecules
Set type: small molecule perturbation
Association: gene-small molecule associations by differential expression of gene following small molecule perturbation
Measurement: gene expression by L1000 assay

Increased expression (92):
- 1060P11.3
- AARS1 (alanyl-tRNA synthetase 1)
- ANPEP (alanyl aminopeptidase, membrane)
- AREG (amphiregulin)
- ARHGEF2 (Rho/Rac guanine nucleotide exchange factor 2)
- ASNS (asparagine synthetase (glutamine-hydrolyzing))
- ASPH (aspartate beta-hydroxylase)
- ASS1 (argininosuccinate synthase 1)
- ATF3 (activating transcription factor 3)
- ATF4 (activating transcription factor 4)
- BGN (biglycan)
- C5AR1 (complement C5a receptor 1)
- CARS1 (cysteinyl-tRNA synthetase 1)
- CCN1 (cellular communication network factor 1)
- CCN2 (cellular communication network factor 2)
- CD55 (CD55 molecule (Cromer blood group))
- CDH11 (cadherin 11)
- CEBPB (CCAAT enhancer binding protein beta)
- CEMIP (cell migration inducing hyaluronidase 1)
- CEP15 (centrosomal protein 15)
- CHAC1 (ChaC glutathione specific gamma-glutamylcyclotransferase 1)
- CLDN4 (claudin 4)
- CLIC4 (CLIC family member 4)
- CMAHP (cytidine monophospho-N-acetylneuraminic acid hydroxylase, pseudogene)
- COL10A1 (collagen type X alpha 1 chain)
- COMP (cartilage oligomeric matrix protein)
- COX7A1 (cytochrome c oxidase subunit 7A1)
- CRISPLD2 (cysteine rich secretory protein LCCL domain containing 2)
- CYTIP (cytohesin 1 interacting protein)
- DDIT3 (DNA damage inducible transcript 3)
- DDIT4 (DNA damage inducible transcript 4)
- DUSP1 (dual specificity phosphatase 1)
- EVI2A (ecotropic viral integration site 2A)
- FBLN1 (fibulin 1)
- FHL2 (four and a half LIM domains 2)
- FLNB (filamin B)
- FN1 (fibronectin 1)
- GADD45A (growth arrest and DNA damage inducible alpha)
- GADD45B (growth arrest and DNA damage inducible beta)
- GARS1 (glycyl-tRNA synthetase 1)
- GOT1 (glutamic-oxaloacetic transaminase 1)
- GTPBP2 (GTP binding protein 2)
- H1-0 (H1.0 linker histone)
- H2AC6 (H2A clustered histone 6)
- HBB (hemoglobin subunit beta)
- HLA-DQA1 (major histocompatibility complex, class II, DQ alpha 1)
- IER3 (immediate early response 3)
- IFRD1 (interferon related developmental regulator 1)
- IL1R1 (interleukin 1 receptor type 1)
- INHBA (inhibin subunit beta A)
- ITGBL1 (integrin subunit beta like 1)
- JUNB (JunB proto-oncogene, AP-1 transcription factor subunit)
- LIMCH1 (LIM and calponin homology domains 1)
- LMO3 (LIM domain only 3)
- MARS1 (methionyl-tRNA synthetase 1)
- MCOLN1 (mucolipin TRP cation channel 1)
- N4BP2L2 (NEDD4 binding protein 2 like 2)
- NEAT1 (nuclear paraspeckle assembly transcript 1)
- NFIL3 (nuclear factor, interleukin 3 regulated)
- NIBAN1 (niban apoptosis regulator 1)
- PCK2 (phosphoenolpyruvate carboxykinase 2, mitochondrial)
- PHGDH (phosphoglycerate dehydrogenase)
- PIP5K1B (phosphatidylinositol-4-phosphate 5-kinase type 1 beta)
- PLAT (plasminogen activator, tissue type)
- PSAT1 (phosphoserine aminotransferase 1)
- PTPRF (protein tyrosine phosphatase receptor type F)
- RAPGEF5 (Rap guanine nucleotide exchange factor 5)
- RB1CC1 (RB1 inducible coiled-coil 1)
- RCAN1 (regulator of calcineurin 1)
- RGCC (regulator of cell cycle)
- S100A12 (S100 calcium binding protein A12)
- S100A8 (S100 calcium binding protein A8)
- S100A9 (S100 calcium binding protein A9)
- S100P (S100 calcium binding protein P)
- SARS1 (seryl-tRNA synthetase 1)
- SERPINE1 (serpin family E member 1)
- SHMT2 (serine hydroxymethyltransferase 2)
- SLC3A2 (solute carrier family 3 member 2)
- SLC7A11 (solute carrier family 7 member 11)
- SNHG32 (small nucleolar RNA host gene 32)
- SPON1 (spondin 1)
- STC2 (stanniocalcin 2)
- SYNJ2 (synaptojanin 2)
- TCEA1 (transcription elongation factor A1)
- TFAP2B (transcription factor AP-2 beta)
- THBS1 (thrombospondin 1)
- THBS2 (thrombospondin 2)
- TREM1 (triggering receptor expressed on myeloid cells 1)
- TRIM2 (tripartite motif containing 2)
- TSC22D3 (TSC22 domain family member 3)
- VEGFA (vascular endothelial growth factor A)
- ZFP36 (ZFP36 zinc finger CCCH-type)

Decreased expression (44):
ANKRD10, BAG3, BASP1, BCHE, BEX3, CALM1, CCL5, CD40, CD44, CDC25A, CDH1, CDK6, CHI3L2, DDX17, DNAJB1, FAIM, FCGBP, FKBP1B, FOLR1, GAL, HEBP1, HOXA10, HOXA5, HPGD, HSPB8,
JMJD6, MARCKS, MEIS2, MID1, MMP7, MXRA7, NAA15, PDZK1, PIP, PODXL, PSCA, REEP1, SPINK2, STC1, TENT5A, TFF1, TGFBR3, TLCD3A, YTHDF2
